Gene list: BA-74-EG74_0.1uM
Species: Homo sapiens
Database: Harmonizome dataset NIBR DRUG-seq U2OS MoA Box Gene Expression Profiles
Description: Dose=0.1uM, Cardarine, Insulin Sensitizers;PPARdelta Agonists targeting PPARD (Novartis, 9803963)
Link: https://pubchem.ncbi.nlm.nih.gov/compound/9803963
Set type: drug perturbation
Association: gene-drug perturbation associations by differential expression of gene following drug perturbation
Measurement: gene expression by RNA-seq

Increased expression (1):
- ECH1 (enoyl-CoA hydratase 1)
